Gene list: 3hr bucetin
Species: Rattus norvegicus
Database: Enrichr library TG GATES 2020
Set type: genes differentially expressed in rat or human cells and tissues after a compound
Resource: https://toxico.nibiohn.go.jp/english/

Genes (130):
Irgm2, Rnf141, Helz2, Trim36, Pxmp4, Lrrfip1, Tent5a, Cd83, Rnf144b, LOC100912167, Zfp385b, Eva1a, Hs2st1, Glyctk, Prxl2c, Homer1, Wdpcp, Cobl, Gatm, Syne1, Smc6, Ddx17, Prr5, Edc3, Zfp318,
Oaf, Sds, Hacl1, Slc34a2, Trak2, Slc16a10, Igf2bp3, Rb1, Slfn3, RT1-T24-4, Akap8l, Pcsk9, Fbxl17l1, Trmt6, Fkbp5, Itgb5, Lpar6, Zeb2, Snrnp48, Xiap, Cirbp, Gck, Cdkl5, Zfp148, Bst2,
Ammecr1l, Ccnd1, Hycc2, Fabp7, Snx16, Tnfaip8l1, Zbtb20, Tuba4a, Zfhx3, Onecut2, BCL2A1A, Por, Chordc1, Caprin2, Apol9a, Sult2a2, Rad23b, Inhba, Atp1b1, Zfc3h1, Rt1-ec2, Zfp207, Siglecf, Lpin1, Cars1,
LOC102554026, Uba5, Gbgt1, Fgr, Rassf8, Caprin1, Anks4b, Gpnmb, Atg7, Birc2, Pdk4, Fahd1, Son, Pabpc1l2a, Stambpl1, Tcf7l2, Ciita, LOC102546432, Lilra5, RBM12B1, Xk, Glyatl2, Ssx2ip, Ptgis, Slc15a3,
Edem1, Zfp467, Rapgef4, Slc7a7, Wls, Rassf4, Adgre1, Pptc7, Traf3, Got1, Papola, Cks1b, Lyst, Dusp6, Slc10a2, Rtp3, Ms4a6a, Msra, Igtp, Dcaf13, Rsrp1, Fmo3, Plcxd2, Nudt4, Cldn25,
Hrk, Magi3, Stx2, Slc25a15, Zbtb4
